Organism: Homo sapiens
Source: Harmonizome dataset LINCS L1000 CMAP Chemical Perturbation Consensus Signatures
Set type: small molecule perturbation
Association: gene-small molecule associations by differential expression of gene following small molecule perturbation
Measurement: gene expression by L1000 assay

Increased expression (268):
SRCAP CRLF1 RPLP0 ZC3H13 IL4R SEM1 RPL30 TCF3 GJC2 MFNG PLEKHJ1 ST3GAL2 DDR1 RFX1 CEP55 RPL9 EPN1 BORA TET3 NFX1 ZBTB7B DRC11 PRSS22 CERS2 DOCK2
PSKH1 CCNG1 TJP2 TEKT2 RAB35 PTCRA GHSR RPL4 PIAS3 CCL18 BICD2 COPS2 VWA7 C1orf35 KRT83 GLO1 SIGLEC9 NKX2-1 KCNAB3 KPNA3 ABR GALNT2 KCNH4 TAP2 MORN1
RCL1 TMEM59L MYCNOS DAPK1 PRKCG ZNF106 TFDP1 PDE1B MYO1E AGPAT2 ANKRD2 GJA3 KCNG2 MRM1 ADRB3 LIPE BTF3 RHOBTB2 MAG MVB12B MPIG6B MC1R CLIC3 ZNF609 KCNC2
CBX2 SOX2 RPS3 RPL29 FOXJ1 CYP1A1 GUCA1B KIT FAM124B ECPAS ARID3A PCDHA5 SAA4 CAPRIN1 OBSCN FBN1 RPL13 PNMA3 MYO10 KHSRP PLN AP3B1 SLC2A9 CCT3 CLDN9
GLI1 PBX2P1 MTR YIF1B MUC16 CDT1 TNNC1 GJB5 CASR WNT7A PITX3 TACR3 OSBPL9 FNBP1 RPS13 PITPNM1 MYL7 AQP7 UCP3 TOR1A E2F5 PRMT2 GRK1 PPP2R2D EVX1
GFRA3 BRD3 RBM19 SNX27 TCF15 NOS1 TNS4 PIGP HINT1 SEPTIN8 NFKBIL1 TJP1 MAPK8 FOXC2 TNFRSF17 TULP4 LTA4H FFAR3 PRRG2 MPI IPO5 PAQR6 PURA CSTB ZNF276
NFYA HEYL PSTPIP1 IQGAP1 TSNAXIP1 LRRC41 NCBP1 DCTD PWP2 LFNG DRD5 TMEM161A THEMIS2 BYSL CAPN3 MEX3D KMT2D PPP2R5D VCP FGF6 CLTB TGIF2 LMO3 RPS2 DNASE1L2
RSU1 FUT7 RPL35 RRP1 SLC9D1 TYRO3 CAB39 PARP4 ZFTRAF1 RBM15B S1PR2 AGTR2 TRAM2 CDK18 PRDX6 SCAND2P ALDH18A1 IDH2 PGM1 ISOC1 A4GALT SLC9A3 FASTKD4 AVPR1B UBAC1
RDX KCNQ3 MGAT3 ITGB3 TRIM25 ZSWIM1 PTTG1IP LMX1B CLDN6 PGBD5 LILRB3 TAL1 N4BP3 PDCD11 SNPH CNTN2 PML PCDHB12 REC8 LLGL1 TREML2 GRAP CRHR1 P2RY2 GATA1
CGB3 RPS14 RASA3 UBTD1 EPHA4 PCDHB3 BCL2L10 HAPLN2 GCNT1 DNAAF11 PRUNE1 CTNNBIP1 PIK3R4 LIM2 WDR4 SULT1B1 ZFAND5 CTDP1 CYP46A1 IL18BP AVEN RPL3 TUBA8 ATF7IP2 LGR5
SERPINE1 SH3BP1 RPL39 DNAH6 NUP98 MFAP2 GNB1L AGPAT1 RPS15 DNAAF8 HMX1 GBX1 CFAP298 RCC1 MTNR1B SLC37A1 STK11 SAMD4B

Decreased expression (227):
NME1, TSN, CNTN1, GLOD4, TEAD1, SSPN, CSRP2, MMP27, GPR19, BBS10, CLCN5, MT1F, EPPIN, CERS6, SNRPN, LINC00588, AIRIM, LAPTM4A, MT1H, PLAAT1, NFYC, NRIP3, CILK1, RAB8A, SMARCD3,
EXT1, OPRPN, HPS4, FGF12, TMCO1, ASB8, QSOX1, C10orf88, MT1HL1, CLGN, FKBP4, DNAJC28, DCAF13, NXT2, TRIM9, SGCG, TUBA1B, P3H4, SYNJ2BP, ARL4A, TRPS1, ARHGAP5, ZNF223, NGLY1, BLZF1,
NCKAP1, PCLO, GRM6, GHR, MKKS, MYT1, KCNJ3, KRIT1, NGFR, NDRG1, HNRNPH1, H2BC5, BDNF, YIPF4, GEMIN8, PPFIBP1, RND3, SEC14L1P1, PBLD, TMEM184C, CEP112, SYNM, KLF11, NETO2, NOVA1,
SDC3, MT1G, LACTB2, LDLRAD4, VSIG10, FKBP1A, MID1IP1, COL4A3, OR2B2, CROCCP3, RNFT2, PTPRK, BUB3, MEAF6, KLHL29, KRT12, IL13RA2, WNT16, NBEA, NPTX2, APP, PAQR3, EHHADH, ZNF23, MT1E,
PRPS1L1, MATCAP2, PCMTD2, ZNF440, ZNF112, PROX1, SORCS3, MAN2B1, ASB1, NLGN1, ST3GAL1, MINAR1, GRIK2, ACADSB, RTL8A, ADAP2, MID1, DNAJB14, FGF4, TMEM106B, CTSL, PROS1, RPL23AP7, KRABD4, MANBA,
SLC25A16, U2AF2, ADM, ATP2B1, LIN7C, PTPN18, LYRM1, ANK2, SPATA7, TCEAL1, SMIM14, BCL3, ZNF248, HBB, NEK1, ST8SIA1, TKTL1, NCBP2, PMCHL1, PDSS2, RAE1, ZNF484, INSIG2, TRIB2, TOM1L1,
NFIB, ATG4B, TFAP2C, SPTLC3, GDAP2, DDAH1, SCRN3, CA10, DDX18, DLG3, ZNF268, FGF20, PCGF2, AKR7A2, CEMIP, GNPTAB, BTBD18, ZNF302, GLRB, GRM7, SEMA3E, GRM5, SCG5, LGALSL, SUPV3L1,
MTARC2, FSCN3, MAPK8IP3, RIMS2, ZNF226, TYMS, ZBTB6, F12, MMP20, GSTT1, ATG14, LAMTOR3, SEMG1, ECT2, CTSF, KRTAP4-7, PLA1A, AHI1, PTBP2, NAP1L1, CFD, GRIA3, BTBD8, GSTM4, ARL15,
LAMC3, SF3A3, PGK2, CCDC121, SIKE1, MTHFD2L, ACTL6A, APPL1, SFI1, S100A13, CEP15, TRAPPC2, RFNG, CHPT1, FPGT, SIRT7, PCOLCE2, NMU, RPGRIP1, NARF, IFRD1, ANK3, TPP1, GOLT1B, CEP70,
CRIPT, MAF

Gene list: BRD-K85559506
